Lrp5 KO mouse GSE32145 sample 2421
Mus musculus, Enrichr library Gene Perturbations from GEO

Study: GSE32145
Set type: genes differentially expressed after knockdown, knockout, mutation or overexpression of the named gene
Resource: http://www.ncbi.nlm.nih.gov/geo/

Up-regulated or higher (337):
1500011B03Rik, 2310022B05Rik, A830080H07Rik, Abhd17a, Acot7, Actr1a, Adprh, Akr1a1, Aldoa, Alyref, Ankrd37, Anp32a, Ap1b1, Apmap, Appbp2, Arl6ip1, Arln, Atg12, Atp5f1c, Atp5mc2, Atp5po, Atp6ap1, Atp6v0d1, Atp6v0e2, Atp6v1b2,
Atp6v1g2, Atraid, Bag1, BC002163, Bex2, Bex3, Bnip3l, Btg1, C1ql2, Cadm1, Calm3, Cct3, Cct6a, Cd81, Cdk5r1, Cdkn1c, Chchd1, Cirbp, Ckb, Ckmt1, Col2a1, Cops3, Cops6, Cops9, Cox10,
Cox4i1, Cox5a, Cox6a1, Cox6b1, Cplx2, Cryba1, Cryba2, Crym, Dbi, Dcakd, Dctn3, Dctn5, Ddit4, Ddx39b, Diras2, Dnajc5, Dnajc7, Dusp26, Dusp8, Dync1i2, Dynlrb1, Ebpl, Eef1a1, Eif1b, Eif3d,
Eif4a3, Eif4h, Eif5a, Eif6, Eloc, Emp1, Eno1, Ergic3, Erh, Fam162a, Fkbp1a, Fkbp8, Fnbp1l, Gapdh, Gde1, Gfer, Glo1, Gm10052, Gm12816, Gm6548, Gnaz, Gnb2, Gnb3, Gpi1, Gpx1,
Gpx4, Grhpr, Gstp1, H19, H3c13, H3f3a, H3f3b, Hacd3, Hey1, Hibadh, Hikeshi, Hint1, Hnrnpa1, Hnrnpc, Hopx, Hsbp1, Hsp90ab1, Hspa9, Htra1, Igf2, Igfbp5, Impdh2, Inafm2, Jmjd6, Jpt1,
Klf9, Lamp5, Lamtor4, Ldha, Leprotl1, Macroh2a1, Maf1, Mapre1, Marcks, Matr3, Mdk, Med30, Metrn, Mgarp, Mif, Mllt11, Morf4l1, Mpi, Mrpl10, Mrpl42, Mrpl54, mt-Co2, mt-Cytb, mt-Nd1, mt-Nd4,
Mt1, Mtch1, Myl6, Napb, Nbdy, Ndfip1, Ndn, Ndrg1, Ndufa1, Ndufa10, Ndufa2, Ndufa6, Ndufa7, Ndufb6, Ndufc2, Ndufs6, Nedd8, Npm1, Nsmce1, Nt5dc2, Nxnl2, Oaz1-ps, Odc1, Orc6, Otx2,
Oxct1, Pabpn1, Pcbp1, Pcbp3, Pcbp4, Pdia3, Pdxp, Pfdn2, Pfkl, Pgam1, Pgk1, Pgm2, Pgp, Phb2, Phc2, Phpt1, Pigx, Pik3r1, Pkia, Pkm, Poldip2, Polr2d, Pomp, Ppib, Ppme1,
Ppp1ca, Ppp2ca, Ppp2r1a, Ppp3cb, Ppp3r1, Prdx2, Prkacb, Prnp, Prpf18, Prpf19, Psip1, Psma4, Psma7, Psmb3, Psmb4, Psmb7, Psmc1, Psmc5, Psmd1, Psmd13, Ptp4a1, Pygo2, Rab2a, Rangap1, Rbx1,
Rnaset2b, Rnf145, Rnf208, Rom1, Rp1l1, Rpl10a, Rpl22, Rpl26, Rpl35, Rpl36al, Rps12, Rps19, Rps2, Rps24, Rps3, Rps4l, Rps5, Rps7, Rps8, Rps9, Rtn1, Sap30, Sar1a, Sbds, Sbk1,
Sec13, Sec61b, Selenof, Sif1, Slc24a3, Slc25a5, Slc2a1, Slc2a3, Slc35b2, Smarce1, Smdt1, Smim48, Snca, Sncg, Snrpd2, Snrpd3, Snx17, Sod2, Sox4, Sox9, Sparc, Sphkap, Spop, Sppl2b, Sqstm1,
Srsf7, Srsf9, Ssr2, Ssr4, Stab1, Stip1, Stmn4, Sumo2, Sumo3, Sv2a, Svop, Syp, Syt4, Tagln3, Tapt1, Tceal8, Tceal9, Tcp1, Tecr, Tfdp1, Thoc7, Tmbim6, Tmem176b, Tmem181a, Tmem181c-ps,
Tmem230, Tmem42, Tmem9, Tmsb10, Tmsb4x, Tpi1, Trappc1, Trappc2l, Trappc4, Trnp1, Tspan7, Tubb2b, Tubb4b, Ubb, Ubb-ps, Ube2e2, Ube2l3, Uba52, Ugcg, Unc119, Uqcr11, Uqcrc1, Uqcrc2, Uqcrh, Usp22,
Utp11, Vat1l, Vcp, Vdac1, Vegfa, Vps28, Vsx2, Wsb1, Xlr4a, Yeats4, Ywhab, Zwint

Down-regulated or lower (263):
Loricrin, Aatk, Abhd14b, Ackr1, Acly, Actb, Adipor1, Adra2a, Agrn, Ahcyl1, Akap8l, Amer2, Ankrd33, Apeh, Hap1, Arl6, Armcx2, Arr3, Atp1a1, Atp1b2, Atp1b3, Atp5f1b, Atp5mc3, Atp5mf, Atp5mj,
Atxn2, AW549877, BC027072, Camta2, Ccdc126, Ccn2, Cd164, Cdhr1, Cetn3, Cfp, Cldn5, Col18a1, Cox14, Cox6c, Coxfa4, Cpe, Crhbp, Crip2, Crx, Csnk1e, Csrp2, Cst3, Ctnna1, Dct, Ddit4l,
Ddx17, Dgkd, Dlg5, Dpysl2, Dtnbp1, Dusp11, Dusp7, Rho, Edf1, Egr1, Eif1, Eif3f, Eif4a1, Elovl4, Elovl5, Erdr1x, Erp29, Esam, Esrrb, Fcho2, Flg, Fth1, Fto, Gab1, Garre1,
Gja1, Gldc, Glg1, Gm6988, Gnat1, Gng13, Gnptg, Gpsm1, Gramd1b, Grina, Grm6, Guk1, Gzmm, H1f2, H2ac10, H2ac12, H2ac13, H2ac15, H2ac20, H2ac7, H2bc7, Hat1, Hba-a1, Hbb-bs, Hbb-bt,
Hdgfl2, Herc2, Herpud1, Higd2a, HIST1H2AP, Hmgn1, Hmgn2, Hmgn3, Hnrnpm, Hsp90b1, Hspb6, Ide, Ids, Igfbp7, Iqsec3, Itpk1, Katnip, Kcnb1, Kcnv2, Kif1a, Klhdc2, Laptm5, Lasp1, Lbh, Nrl,
Llgl1, Llgl2, Lmo2, Lrp10, Lsm14a, Lsm4, Lurap1l, Lypla2, Maged1, Map7, Mapre2, Mark2, Mat2a, Mfge8, Mfsd2a, Miat, Mrps24, mt-Atp6, Mylk, Nap1l1, Napg, Ndufa13, Ndufb8, Ndufv1, Neurl1a,
Nptn, Npy, Nrm, Oat, Osbpl9, Osgep, Pcbp2, Pde6a, Pde6b, Pde6g, Pde6h, Pdpn, Pgs1, Pias1, Pip4k2c, Plch2, Plekha1, Plekhb2, Plgrkt, Plrg1, Pnisr, Pon2, Ppia, Prox1, Prph2,
Prxl2a, Pskh1, Psmd4, Pttg1ip, Purb, Pwwp3a, Rabgef1, Ramp2, Rbp3, Rgs9bp, Riiad1, Rn18s, Rnf44, Sag, Rnft2, Rpl12, Rpl23, Rpl24, Rpl27, Rpl32, Rpl38, Rpl39, Rpl41, Rpl9, Rplp1,
Rps11, Rps14, Rps29, Rtbdn, Rtl8a, Rtraf, Scamp2, Scg5, Serinc4, Setd1b, Sgk1, Sirt1, Slc17a7, Slc1a7, Slc24a1, Slc32a1, Slc38a5, Slc48a1, Slc6a6, Slco2b1, Slco4a1, Sptssa, Srsf5, Ss18l2, Ssu72,
Suds3, Sugp2, Supt16, Sv2b, Syvn1, Tbca, Tdrd7, Tmbim4, Tmem147, Tmem200b, Tmem254, Tnfaip1, Tnfsfm13, Tra2a, Ttc13, Ttc3, Ttr, Tuba1a, Tuba1b, Tubb5, Tulp1, Tunar, Ubl5, Unc13b, Urod,
Use1, Vezf1, Wasf1, Wbp1l, Wbp2, Xbp1, Ypel3, Zcchc18, Zfand3, Zfc3h1, Zfp36l1, Zfp579, Zranb2
